Lipoic acid_SNU-1
Homo sapiens, Harmonizome dataset Tahoe Therapeutics Tahoe 100M Perturbation Atlas

Lipoic acid perturbation in SNU-1 cell line (Tahoe Therapeutics)

Set type: drug perturbation
Association: gene-drug perturbation associations by differential expression of gene following drug perturbation
Measurement: gene expression by RNA-seq

Increased expression (100):
- HSP90B1 (heat shock protein 90 beta family member 1)
- ERO1A (endoplasmic reticulum oxidoreductase 1 alpha)
- ZNF292 (zinc finger protein 292)
- CITED2 (Cbp/p300 interacting transactivator with ED-rich tail 2)
- RBPJ (recombination signal binding protein for immunoglobulin kappa J region)
- KMT2E (lysine methyltransferase 2E (inactive))
- QKI (QKI, KH domain containing RNA binding)
- SSBP2 (single stranded DNA binding protein 2)
- NAMPT (nicotinamide phosphoribosyltransferase)
- DYRK1A (dual specificity tyrosine phosphorylation regulated kinase 1A)
- EEF1A1 (eukaryotic translation elongation factor 1 alpha 1)
- NUP58 (nucleoporin 58)
- ITGB1 (integrin subunit beta 1)
- CRIM1 (cysteine rich transmembrane BMP regulator 1)
- EEF2 (eukaryotic translation elongation factor 2)
- KDM3A (lysine demethylase 3A)
- TXNIP (thioredoxin interacting protein)
- HSP90AA1 (heat shock protein 90 alpha family class A member 1)
- WAC (WW domain containing adaptor with coiled-coil)
- ADAM9 (ADAM metallopeptidase domain 9)
- USP3 (ubiquitin specific peptidase 3)
- EPS8 (EGFR pathway substrate 8, signaling adaptor)
- ADAM17 (ADAM metallopeptidase domain 17)
- HELZ (helicase with zinc finger)
- KDM6A (lysine demethylase 6A)
- POTEF (POTE ankyrin domain family member F)
- ZEB1 (zinc finger E-box binding homeobox 1)
- P4HB (prolyl 4-hydroxylase subunit beta)
- FXR1 (FMR1 autosomal homolog 1)
- CNOT6L (CCR4-NOT transcription complex subunit 6 like)
- TFG (trafficking from ER to golgi regulator)
- PPP3CA (protein phosphatase 3 catalytic subunit alpha)
- GOLGA4 (golgin A4)
- RYBP (RING1 and YY1 binding protein)
- PPP1R15A (protein phosphatase 1 regulatory subunit 15A)
- RNMT (RNA guanine-7 methyltransferase)
- CCNL1 (cyclin L1)
- SRP54 (signal recognition particle 54)
- RHOA (ras homolog family member A)
- EGLN1 (egl-9 family hypoxia inducible factor 1)
- NCKAP1 (NCK associated protein 1)
- ERC2 (ELKS/RAB6-interacting/CAST family member 2)
- ZNF148 (zinc finger protein 148)
- MDM2 (MDM2 proto-oncogene)
- ZFAND3 (zinc finger AN1-type containing 3)
- RIOK3 (RIO kinase 3)
- BNIP3L (BCL2 interacting protein 3 like)
- PCBP2 (poly(rC) binding protein 2)
- RAB18 (RAB18, member RAS oncogene family)
- HYOU1 (hypoxia up-regulated 1)
- RLF (RLF zinc finger)
- PDS5B (PDS5 cohesin associated factor B)
- DNAJB11 (DnaJ heat shock protein family (Hsp40) member B11)
- SLTM (SAFB like transcription modulator)
- ZNF451 (zinc finger protein 451)
- CDC73 (cell division cycle 73)
- ZNF608 (zinc finger protein 608)
- UBA6 (ubiquitin like modifier activating enzyme 6)
- EML4 (EMAP like 4)
- GPBP1 (GC-rich promoter binding protein 1)
- ASCC3 (activating signal cointegrator 1 complex subunit 3)
- GFPT1 (glutamine--fructose-6-phosphate transaminase 1)
- CHD1 (chromodomain helicase DNA binding protein 1)
- ATOSA (atos homolog A)
- SNX9 (sorting nexin 9)
- PDIA6 (protein disulfide isomerase family A member 6)
- RAB1A (RAB1A, member RAS oncogene family)
- PLK2 (polo like kinase 2)
- MON2 (MON2 regulator of endosome-to-Golgi trafficking)
- SLMAP (sarcolemma associated protein)
- SHC1 (SHC adaptor protein 1)
- FAM162A (family with sequence similarity 162 member A)
- RHEB (Ras homolog, mTORC1 binding)
- KPNA4 (karyopherin subunit alpha 4)
- HIVEP2 (HIVEP zinc finger 2)
- ELOVL5 (ELOVL fatty acid elongase 5)
- TSC22D2 (TSC22 domain family member 2)
- ECT2 (epithelial cell transforming 2)
- FGD4 (FYVE, RhoGEF and PH domain containing 4)
- RNF145 (ring finger protein 145)
- CYTH3 (cytohesin 3)
- EZR (ezrin)
- CRY1 (cryptochrome circadian regulator 1)
- PSMD14 (proteasome 26S subunit, non-ATPase 14)
- YAP1 (Yes1 associated transcriptional regulator)
- RNASE3 (ribonuclease A family member 3)
- TBC1D12 (TBC1 domain family member 12)
- MED4 (mediator complex subunit 4)
- PPME1 (protein phosphatase methylesterase 1)
- OGT (O-linked N-acetylglucosamine (GlcNAc) transferase)
- PPP1CB (protein phosphatase 1 catalytic subunit beta)
- CCNY (cyclin Y)
- CREB3L2 (cAMP responsive element binding protein 3 like 2)
- KIF5C (kinesin family member 5C)
- PHLDA1 (pleckstrin homology like domain family A member 1)
- RUSC2 (RUN and SH3 domain containing 2)
- FAM13A (family with sequence similarity 13 member A)
- TRA2B (transformer 2 beta homolog)
- RICTOR (RPTOR independent companion of MTOR complex 2)
- BRD2 (bromodomain containing 2)

Decreased expression (100):
VCL, RBMS3, AHNAK, B3GALT1, FOXP1, CPED1, IMMP2L, CACNB4, NBEA, TPT1, GAPDH, PDE4B, PTMA, TMSB4X, EGFR, PDE4D, ENOX1, INPP4B, FLNB, ACTG1, ADAM10, NPAS2, STAT1, DLG1, CAMKMT,
TNFRSF11B, SOX6, TTC28, GLI3, SLC38A2, SMYD3, EFNA5, AGAP1, CCND1, LPP, MTHFD1L, LOC112694756, NFIA, ZMYND8, GLI2, RPS6, NFE2L2, S100A6, TAS2R14, OSMR, PTPRG, RPL26, RPLP0, TXNRD1, DIAPH2,
TJP1, RPL35A, NFAT5, BMP10, MYO5C, PYGB, RPL11, RPS24, KLF3, GNB1, GCNT1, EIF4G3, FHIT, NAV2, EHBP1, GSE1, ZNF438, CALM2, ANKRD17, RPS13, ZBTB20, PATJ, CDC42BPA, LOXL3, ARL4C,
PRELID2, CUX1, RPS8, RPL4, PRUNE2, ZNF217, NT5C2, RPL34, NF1, CYB5B, RPL12, CENPE, RPLP2, RPL9, FHAD1, SLC1A3, TMEM65, DPYD, TM4SF1, PARP14, TRERF1, RIGI, DENND1A, RAD51B, NAP1L1
